# PEF1

Organism: Homo sapiens
Source: Harmonizome dataset CM4AI KOLF21J CRISPRi Gene Perturbation Atlas
Set type: gene perturbation
Association: gene-gene perturbation associations by differential expression of gene A following perturbation of gene B
Measurement: gene expression by RNA-seq

penta-EF-hand domain containing 1. This gene encodes a calcium-binding protein belonging to the penta-EF-hand protein family. The encoded protein has been shown to form a heterodimer with the programmed cell death 6 gene product and may modulate its function in Ca(2+) signaling. Alternative splicing results in multiple transcript variants and a pseudogene has been identified on chromosome 1.[provided by RefSeq, May 2010] (NCBI Entrez Gene Database, 553115)

Increased expression (279):
TRPV5, KRT86, ZNF436, TTC36, CFAP99, NFAM1, BIN2, AKNAD1, SMTNL1, DEFB134, IDO2, ANKRD33, TEKT2, PRR15L, CXCR5, TERB1, LOC124902436, APOH, CIMAP1D, NWD1, RASSF10, HCRT, NMBR, RAMACL, TBX6,
ADAD2, HCRTR2, SHCBP1L, PLIN1, PAX3, NDST4, GFAP, SULT1A4, SLC25A45, LILRB3, NNMT, NANOS2, TCHH, GABRA4, GYPB, TRIM77, ANKRD34A, TRAT1, ROGDI, PRDM12, PTGS2, SPACA7, TPPP, PRR29, CCDC87,
BTBD16, IRX4, MEIG1, PRG2, HBB, GNRHR, TMEM121, THRSP, BSX, TNFRSF9, GNAT1, MS4A15, LRRC10B, CD164L2, F2, LGI1, ADAT3, S100A9, MNX1, OR52A5, THSD8, KLB, NEURL3, TMEM40, BDKRB1,
FCMR, MYL10, OR52E4, GPR37L1, MS4A5, LTK, IL16, APOBEC3H, FIMP1, FRG2C, EXOC1L, GARIN6, H2BC3, PLAAT2, GPRASP3, CCDC198, STYXL2, SLC7A13, ZAR1, AVPR1A, CLDN14, TAS1R1, C7, PCDHB11, OASL,
RAET1E, ACR, NRN1, WEE2, FOXL1, SLC6A18, SELPLG, SLC5A8, CHRNG, VIT, ZBTB12, CD79A, C9, MS4A13, CDKN2A, CCR9, TCF20, SLC12A3, PRR18, LYLDT1, NHLRC1, OVOL3, CATSPER1, BTN1A1, NEUROD1,
PRSS55, GP1BA, TFAP2A, CSF1R, MAGEA2B, MYH7B, LHX2, TNR, CTSE, OR13G1, THTPA, CABP5, SPRN, SLC25A31, GABRD, ESAM, GBA3, LGALS14, CLEC7A, EPGN, AQP6, PTGIR, GLOD5, SERPINA6, ITGB6,
DNTT, MS4A1, ARHGAP20, CER1, LRRK2, KLK11, P2RY13, WNT7B, RBM20, DUOX2, KLF2, OR14J1, TRADD, NPFFR1, IFFO1, TRIM55, COX6A2, CTXN2, ABCD2, PPP1R3G, FOXP3, CLCNKB, EIF3CL, TMPRSS15, IFNK,
PF4V1, IL26, TTC24, ANGPTL3, SRD5A2, BANF2, BTG4, GOLGA8R, CHRDL2, ASCL1, DEFB123, GRAPL, ANKRD2, TECRL, FGF16, GPBAR1, ABCA10, CAPSL, NKX6-1, PAGE2B, POTEI, CITED1, POTEJ, FBXO32, PFKFB1,
FANCI, KIF3B, ELP2, SLC25A26, PET100, TOR4A, CDC20B, NACA2, CREB3L4, TTK, TCIRG1, MOSPD1, RBAK, DNM1, CD59, GBA2, CCDC8, SOD1, UGT3A1, B4GALT4, MRE11, ZNF749, STRIP1, HAUS1, WFDC8,
KIF12, PRSS51, C10orf67, RFX1, RAB25, HEPHL1, IHO1, KCNMA1, STPG4, ACSBG2, KCNA7, ZC3H11C, RCE1, ETV7, DNAJB12, LRRTM1, MBLAC1, SULT1A2, REL, ATL1, PRODH, FABP12, AMDHD1, SYNPO2L, HPX,
NAIP, ATP5PD, TYW5, ARID3A, TMEM178B, PCBP1, TPCN2, BCAM, WBP2, FEM1B, KCNK17, COG6, DRC8, MACIR, FUOM, FRAT2, PRMT2, SPC25, EFEMP1, PLPP2, RNF213, WDR17, MT1G, KALRN, USPL1,
TEKT3, UBTD2, TXNDC11, SLC30A1

Decreased expression (116):
- PRLR (prolactin receptor)
- LRRC39 (leucine rich repeat containing 39)
- CACNA1I (calcium voltage-gated channel subunit alpha1 I)
- CD101 (CD101 molecule)
- KLHDC8A (kelch domain containing 8A)
- BOLL (boule RNA binding protein)
- TMPRSS11D (transmembrane serine protease 11D)
- NAP1L5 (nucleosome assembly protein 1 like 5)
- CD27 (CD27 molecule)
- JSRP1 (junctional sarcoplasmic reticulum protein 1)
- PCDHGA1 (protocadherin gamma subfamily A, 1)
- IGFL4 (IGF like family member 4)
- EPN3 (epsin 3)
- R3HDML (R3H domain containing like)
- KCNJ4 (potassium inwardly rectifying channel subfamily J member 4)
- CFAP54 (cilia and flagella associated protein 54)
- TAS2R19 (taste 2 receptor member 19)
- RLN1 (relaxin 1)
- GLRA3 (glycine receptor alpha 3)
- EMILIN1 (elastin microfibril interfacer 1)
- PTH2R (parathyroid hormone 2 receptor)
- CFAP47 (cilia and flagella associated protein 47)
- REP15 (RAB15 effector protein)
- DIPK1A (divergent protein kinase domain 1A)
- MINAR2 (membrane integral NOTCH2 associated receptor 2)
- GREP1 (glycine rich extracellular protein 1)
- AGAP2 (ArfGAP with GTPase domain, ankyrin repeat and PH domain 2)
- COX8C (cytochrome c oxidase subunit 8C)
- PSD (pleckstrin and Sec7 domain containing)
- CHST1 (carbohydrate sulfotransferase 1)
- CRTC2 (CREB regulated transcription coactivator 2)
- KHSRP (KH-type splicing regulatory protein)
- ARHGEF37 (Rho guanine nucleotide exchange factor 37)
- ZNF814 (zinc finger protein 814)
- EPM2A (EPM2A glucan phosphatase, laforin)
- PLCG2 (phospholipase C gamma 2)
- TAF15 (TATA-box binding protein associated factor 15)
- USP38 (ubiquitin specific peptidase 38)
- BUD23 (BUD23 rRNA methyltransferase and ribosome maturation factor)
- ZRANB3 (zinc finger RANBP2-type containing 3)
- CEPT1 (choline/ethanolamine phosphotransferase 1)
- DZANK1 (double zinc ribbon and ankyrin repeat domains 1)
- POU3F4 (POU class 3 homeobox 4)
- HCK (HCK proto-oncogene, Src family tyrosine kinase)
- CCNP (cyclin P)
- TICAM1 (TIR domain containing adaptor molecule 1)
- POMC (proopiomelanocortin)
- FTSJ1 (FtsJ RNA 2'-O-methyltransferase 1)
- TRIM9 (tripartite motif containing 9)
- RILP (Rab interacting lysosomal protein)
- CCDC159 (coiled-coil domain containing 159)
- CBX4 (chromobox 4)
- SYPL1 (synaptophysin like 1)
- ST8SIA4 (ST8 alpha-N-acetyl-neuraminide alpha-2,8-sialyltransferase 4)
- CDCP2 (CUB domain containing protein 2)
- MINK1 (misshapen like kinase 1)
- MMP19 (matrix metallopeptidase 19)
- GALNT17 (polypeptide N-acetylgalactosaminyltransferase 17)
- CYB5R5 (cytochrome b5 reductase 5 (putative))
- PPID (peptidylprolyl isomerase D)
- QTMAN (queuosine-tRNA mannosyltransferase)
- ZBED4 (zinc finger BED-type containing 4)
- MROH6 (maestro heat like repeat family member 6)
- RAD21L1 (RAD21 cohesin complex component like 1)
- C1QTNF3 (C1q and TNF related 3)
- SLC7A11 (solute carrier family 7 member 11)
- BCL2L14 (BCL2 like 14)
- STIM1 (stromal interaction molecule 1)
- GGA3 (golgi associated, gamma adaptin ear containing, ARF binding protein 3)
- LPIN3 (lipin 3)
- ZNF492 (zinc finger protein 492)
- LDHAL6A (lactate dehydrogenase A like 6A)
- FCGBP (Fc gamma binding protein)
- KIF1C-AS1 (KIF1C antisense RNA 1)
- TP53INP1 (tumor protein p53 inducible nuclear protein 1)
- MED26 (mediator complex subunit 26)
- HMCN2 (hemicentin 2)
- DOK6 (docking protein 6)
- SLC6A11 (solute carrier family 6 member 11)
- MTUS2 (microtubule associated scaffold protein 2)
- PLEKHA6 (pleckstrin homology domain containing A6)
- PLAG1 (PLAG1 zinc finger)
- AIF1L (allograft inflammatory factor 1 like)
- POU2AF3 (POU class 2 homeobox associating factor 3)
- ALMS1 (ALMS1 centrosome and basal body associated protein)
- FAHD2B (fumarylacetoacetate hydrolase domain containing 2B)
- GLT8D1 (glycosyltransferase 8 domain containing 1)
- GMPS (guanosine monophosphate synthase)
- EIF2AK1 (eukaryotic translation initiation factor 2 alpha kinase 1)
- CHD6 (chromodomain helicase DNA binding protein 6)
- NAXD (NAD(P)HX dehydratase)
- ACBD4 (acyl-CoA binding domain containing 4)
- TDRD5 (tudor domain containing 5)
- MIPOL1 (mirror-image polydactyly 1)
- JARID2 (jumonji and AT-rich interaction domain containing 2)
- TSPAN31 (tetraspanin 31)
- MRI1 (methylthioribose-1-phosphate isomerase 1)
- ACAP3 (ArfGAP with coiled-coil, ankyrin repeat and PH domains 3)
- DDX21 (DExD-box helicase 21)
- PTPRN2 (protein tyrosine phosphatase receptor type N2)
- ADCY3 (adenylate cyclase 3)
- ZIM3 (zinc finger imprinted 3)
- H2AC20 (H2A clustered histone 20)
- MMAA (metabolism of cobalamin associated A)
- SLC20A2 (solute carrier family 20 member 2)
- GPC4 (glypican 4)
- CNP (2',3'-cyclic nucleotide 3' phosphodiesterase)
- NR3C1 (nuclear receptor subfamily 3 group C member 1)
- MTRFR (mitochondrial translation release factor in rescue)
- POGK (pogo transposable element derived with KRAB domain)
- GAREM1 (GRB2 associated regulator of MAPK1 subtype 1)
- NECTIN1 (nectin cell adhesion molecule 1)
- SNX27 (sorting nexin 27)
- MRPS6 (mitochondrial ribosomal protein S6)
- LBP (lipopolysaccharide binding protein)
- MAP3K5 (mitogen-activated protein kinase kinase kinase 5)
